Tumorigenicity in presence of immunotherapy in B16-F10, Immunotherapy (GVAX only)
Mus musculus, BioGRID ORCS

sgRNAs that are significantly depleted from tumours treated with the immunotherapy cancer vaccine GVAX relative to TCRalpha KO mice which lack CD4+ and CD8+ T cells and are unable to apply adaptive immune-selective pressure on the tumours,  indicate that loss of the targeted gene increased the sensitivity of tumour cells to GVAX|GVAX is a vaccine composed of whole tumor cells genetically modified to secrete the immune stimulatory cytokine, granulocyte-macrophage colony-stimulating factor (GM-CSF), and then irradiated to prevent further cell division to generate an adaptive immune response sufficient to apply immune-selective pressure on tumour cells

Cells: B16-F10 (Melanoma Cell Line)
Setup: Implantation to Mouse Model, 12 Days, Immunotherapy (GVAX only)
Phenotype: tumorigenicity
Library: CRISPRn Targeted Library (Haining, 2017) (CRISPRn, knockout, Cas9)
Format: in vivo, phenotype screen
Genes scored: 454
Analysis: STARS
Hit criterion: Score.3 (FDR) < 0.1
Study: Manguso RT (2017), PMID 28723893

Hits (55):
- Ripk1 (receptor (TNFRSF)-interacting serine-threonine kinase 1): STARS Score 8.57
- Ptpn2 (protein tyrosine phosphatase, non-receptor type 2): STARS Score 8.52
- Irf1 (interferon regulatory factor 1): STARS Score 8.5
- Calr (calreticulin): STARS Score 6.89
- Tap2 (transporter 2, ATP-binding cassette, sub-family B (MDR/TAP)): STARS Score 6.62
- Adar (adenosine deaminase, RNA-specific): STARS Score 6.58
- Birc2 (baculoviral IAP repeat-containing 2): STARS Score 6.48
- Tap1 (transporter 1, ATP-binding cassette, sub-family B (MDR/TAP)): STARS Score 6.41
- Traf3 (TNF receptor-associated factor 3): STARS Score 6.38
- Ncstn (nicastrin): STARS Score 6.01
- Stub1 (STIP1 homology and U-Box containing protein 1): STARS Score 5.85
- Ppp1r15a (protein phosphatase 1, regulatory subunit 15A): STARS Score 5.48
- Pcif1 (phosphorylated CTD interacting factor 1): STARS Score 5.46
- Xrn1 (5'-3' exoribonuclease 1): STARS Score 5.22
- Adnp (activity-dependent neuroprotective protein): STARS Score 5.21
- Cd274 (CD274 antigen): STARS Score 5.01
- Pdia3 (protein disulfide isomerase associated 3): STARS Score 4.96
- Cd47 (CD47 antigen (Rh-related antigen, integrin-associated signal transducer)): STARS Score 4.84
- Hsp90b1 (heat shock protein 90, beta (Grp94), member 1): STARS Score 4.82
- Setdb1 (SET domain, bifurcated 1): STARS Score 4.78
- Gna11 (guanine nucleotide binding protein, alpha 11): STARS Score 4.72
- Kdm5a (lysine demethylase 5A): STARS Score 4.62
- Prmt7 (protein arginine N-methyltransferase 7): STARS Score 4.61
- Cebpg (CCAAT/enhancer binding protein gamma): STARS Score 4.59
- Cr1l (complement C3b/C4b receptor 1 like): STARS Score 4.54
- Tbk1 (TANK-binding kinase 1): STARS Score 4.35
- Ubqln1 (ubiquilin 1): STARS Score 4.35
- Cdk12 (cyclin dependent kinase 12): STARS Score 4.28
- Gng12 (guanine nucleotide binding protein (G protein), gamma 12): STARS Score 4.23
- Tead1 (TEA domain family member 1): STARS Score 4.15
- Tapbp (TAP binding protein): STARS Score 4.07
- Pon2 (paraoxonase 2): STARS Score 4
- Gne (glucosamine (UDP-N-acetyl)-2-epimerase/N-acetylmannosamine kinase): STARS Score 3.96
- Ppp2r1a (protein phosphatase 2, regulatory subunit A, alpha): STARS Score 3.94
- Unc50 (unc-50 homolog): STARS Score 3.9
- Ppp1cb (protein phosphatase 1 catalytic subunit beta): STARS Score 3.84
- Tmem127 (transmembrane protein 127): STARS Score 3.83
- Igsf11 (immunoglobulin superfamily, member 11): STARS Score 3.73
- Dnajc5 (DnaJ heat shock protein family (Hsp40) member C5): STARS Score 3.65
- Ptpn1 (protein tyrosine phosphatase, non-receptor type 1): STARS Score 3.6
- Map2k3 (mitogen-activated protein kinase kinase 3): STARS Score 3.56
- Rbck1 (RanBP-type and C3HC4-type zinc finger containing 1): STARS Score 3.55
- Maea (macrophage erythroblast attacher): STARS Score 3.55
- Smg1 (SMG1 nonsense mediated mRNA decay associated PI3K related kinase): STARS Score 3.54
- Chp1 (calcineurin-like EF hand protein 1): STARS Score 3.43
- Trim28 (tripartite motif-containing 28): STARS Score 3.41
- Ccnc (cyclin C): STARS Score 3.37
- Atf4 (activating transcription factor 4): STARS Score 3.37
- Actr8 (ARP8 actin-related protein 8): STARS Score 3.34
- H13 (histocompatibility 13): STARS Score 3.32
- Siah1a (siah E3 ubiquitin protein ligase 1A): STARS Score 3.32
- Abl1 (Abl proto-oncogene 1, non-receptor tyrosine kinase): STARS Score 3.29
- Rnf31 (ring finger protein 31): STARS Score 3.21
- Efr3a (EFR3 homolog A): STARS Score 3.13
- Rb1cc1 (RB1-inducible coiled-coil 1): STARS Score 3.12
